AC-40-KV26_10uM
Homo sapiens, Harmonizome dataset NIBR DRUG-seq U2OS MoA Box Gene Expression Profiles

Dose=10uM, Felodipine, Calcium Channel Blockers targeting CACNA1C, CACNA1D, CACNA1S, CACNA1A, CACNA1E, CACNB1, CACNB4, CACNG1 (Novartis, 3333)

Link: https://pubchem.ncbi.nlm.nih.gov/compound/3333
Set type: drug perturbation
Association: gene-drug perturbation associations by differential expression of gene following drug perturbation
Measurement: gene expression by RNA-seq

Increased expression (139):
TIMP1, MMP9, ATP6V0B, KISS1, TGM2, EIF4EBP1, HMGA1, NNMT, PFN1, HRNR, RPLP2, CD59, ITGB5, SCG5, RPS4X, SAA2, RPS5, HDAC5, MT2A, FAU, UBA52, CTSB, LINC02762, GUK1, RPL18A,
FKBP1A, RPS11, RPS9, GSTO1, PLAUR, ARPC1B, DUS1L, SSR4, SNU13, MFSD2B, MVP, PSMG3, RPL28, SPHK1, PPP1R14B, LAMC2, RPL8, SHC1, ETV4, KRT18, MT1H, ZNHIT1, RACK1, SLC3A2, SAA4,
PSMD2, TNIP1, ID3, TMEM147, MRPL13, SELENOM, ETNK2, PSMB3, RPS17, ALPL, IL4I1, RANGAP1, SSR3, TMEM160, IL1A, NME1, APRT, CXCL8, UPP1, PFDN5, RHOC, IL32, COX14, RPS15, TMEM205,
GADD45GIP1, MRPL41, NDUFS7, RPS21, LGALS1, RPL15, ITPA, MYDGF, TMSB10, MT1X, NDUFAF8, MDH2, UQCRQ, DDX41, CCDC85B, RPSA, NDUFA11, RPS13, PSMB7, TM4SF1, MT1E, GNG4, LSM7, CIB1, UBC,
SH3BGRL3, SMAGP, PRDX5, RPL35, CLEC11A, DRC4, ATP5MC1, RUNDC3A, RPL10A, NME1-NME2, DDTL, TBCB, EEF1AKMT4, RELB, RPS16, CSNK1E, IFITM3, SNRPD2, NLRP3, CUTA, ZNRD2, MYEOV, EIF3K, OCIAD2, LETM2,
WDR45, SERPINA1, IRAK1, FABP4, TMBIM6, GOLT1A, OAZ1, MYL12B, TMEM208, CTSS, TIMM13, MYO1F, SOD2, CKB

Decreased expression (113):
TPM1, KRT17, TMSB4X, MAGED1, HSPB1, KRT75, MARCKSL1, CXCL14, FSTL1, TAGLN, CLU, CPA4, S100A10, KRT80, MDK, MYL6, COL16A1, PDLIM1, SPARC, WNT11, EDN2, LMCD1, ADGRG1, GSN, CALB2,
CRABP2, COL1A1, RAB11FIP4, SCD, PCLO, FDFT1, PFDN1, CNN1, SOX4, NANOS1, DNAJB1, MYL9, GLS2, FSCN1, REXO2, TMEM37, ACTG1, EEF1A2, SELENOW, PIANP, FADS2, METRNL, PHLDA2, TINAGL1, YBX3,
FOXS1, GSTM4, CGB8, CLDN4, CNPY4, ASS1, PHLDA1, KRT14, SSC4D, TMSB15B, HNRNPA2B1, LIF, HR, TENT5B, LCK, TAGLN2, GLIPR2, DDAH2, FBXO2, ECH1, STMN1, MFAP2, PCBP1, DUSP12, USP34,
AP1M2, MAB21L4, RNF187, MMP24, SRSF2, TUBB2A, HIPK1, KCNMB4, CD70, LOXL1, CRYAB, ALPP, APLP1, SEC24D, NDN, TNNT2, STARD4, HNRNPD, GOLM1, SRBD1, EEF2, SPTAN1, SUMO2, PLEKHG4, NOTCH3,
RHOB, KRT81, TNNT1, LAMA5, UBL4A, GOLGA4, IGFBP6, ARF1, HRCT1, GPRC5A, IGFBPL1, INKA2, CREB3L1
